Organism: Rattus norvegicus
Source: Enrichr library DrugMatrix
Set type: genes differentially expressed in rat or human cells and tissues after a compound
Resource: https://ntp.niehs.nih.gov/drugmatrix/

Up-regulated or higher (300):
Rps7-ps20, Gclm, Clu, Cept1, Cox5a, Ftcd, Rps17, Rps8, Nit1, Psma5, Psma1, Rpl35a, Rpl12, Mrps30, Hspa8, Npm1, Popdc2, Psme1, Tsku, Cpt1a, Rab5if, Chpt1, Fmo5, Gars1, Zeb1,
Akr7a3, Psma6, Tcp1, Tm4sf4, Psma2, Rbp1, Slc3a2, C4bpa, Vrk3, Ifrd1, Akr1c14, Naxd, Enc1, Cstb, Cyp2e1, Pcbp1, Fahd2a, Mif, Ephx1, C1s, Mrps5, Vdac3, Abcc3, Prelid1, Cyp3a23-3a1,
Srsf11, Sult1b1, Tmt1a, RGD1564906, Fkbp5, Fetub, Eif3g, Mrps31, Pold4, Rps20, Slc6a13, Plpp2, Hadh, Osbpl9, Eci3, Acaa2, Cox7a2l, Ahcy, Cavin3, Acta2, Mrps14, Cp, Hp, Vmp1, Stap2,
Eef1b2, Rdh16, Nrbp2, Ptgis, Polg2, Ndufa5, Higd1a, Cmbl, Fbp1, Suclg1, Lcat, Areg, Rpl32, Psmc1, Timm8a1, CES5, Timm23, Mgmt, Gch1, Psmc5, Smad5, Phb2, Wdr12, Ywhah, Creg1,
Cpq, C3, Gadd45a, Rpsa, Pxmp2, Uqcrh, Apoa2, Prdx1, Slc22a1, Ugp2, Ilk, Shmt2, Slc2a2, Gstp1, Dars1, Rbm8a, Apcs, Nqo1, Gsta2, Psmc4, Gsr, Ube2g2, Acads, Mrps35, Bicra,
Hprt1, Rnase4, Hypk, Ppcs, Mat1a, Fah, Arf4, F5, Aox1, Pgrmc1, Tacr1, Timm10, Alas1, Ces1e, Ppp1ca, Nifk, Tmem14c, Sqor, Hadhb, Ugdh, Rps10, Pdcd6, Ndufs6, As3mt, Acox1,
Fbxw5, Rbis, Orm1, Zfp598, Apoe, Serpina10, Cct5, Rad23b, Rps3a, Ddx27, Ehhadh, Slc27a2, C1qbp, Cd14, Gda, C4bpb, Cenpt, Eif4a1, Vps29, Glyatl2, Hspe1, Hspb8, Slc25a20, Sds, Prkar1a,
Cxcl1, Apoa1, Rps6, Tomm20, Psmd3, Acaa1b, Tmem256, Reep6, Ciapin1, Uox, Smim26, Sult2a1, Cd36, Lurap1l, Paics, Upb1, Selenbp1, Slc25a3, Cyp2c6, Psmb4, Arl1, Eef2, Il6r, Nme2, Lrpprc,
Adora3, Sult1a1, Klc4, Pck1, Ndufa3, Vdac2, Hrg, Ciao2a, Atp5f1d, LOC679725, Pbld1, Mcrip2, Nudt7, Serpina3n, Fkbp11, Atp5f1c, Fam162a, Fads2, Cisd1, Gdf15, Ccdc86, Emc3, Mrpl17, Cd63, Cyp7a1,
LOC120102456, Pecr, Retreg1, Fgb, Tgoln2, Nlgn2, UGT1A6, Vnn1, Ak2, Txn1, Ugt2b15, Tat, Psmb2, Azgp1, Vps51, Ppp2cb, Stat3, Hmox1, Dohh, Degs1, Ctsl, Dpys, Copb2, Grpel1, Mtss1,
Cfi, Psma4, Slc2a9, Nr1i2, Adh1c, Nme1, Afg3l2, Fh, Pxmp4, Ninj1, Fth1, Rps5, Ubl3, Stard10, Cox14, Ephx2, Rcl1, Rbm3, Btf3, Nupr1, Cltc, Cpt2, Mfsd2a, Ppif, Hsd17b2,
Atp5pb, Acsm2, Gstt3, Acsl4, Decr1, Eif3h, Pnpla2, Lrp11, Slc40a1, Zfp354a, Nudt4, Ap2m1, Selenop, Cdv3l1, Srm, Eif4ebp1, Tnfrsf1a, Gstm1, Gsta3, Gclc, Cyp8b1, Sephs2, Rab17, Hnrnpf, Pcsk6

Down-regulated or lower (300):
Aadac, Aadat, Abca8a, Abcb11, Abcc6, Acad8, Acadm, Acly, Acox2, Acp2, Acsl3, Acss2, Adi1, Adipor2, Adra2b, Adss2, Agxt2, Akr1a1, Akr1d1, Alad, Alas2, Alb, Aldh3a2, Amfr, Ankrd13c,
Anpep, Apoa5, Apoc1, Arg1, Arhgef19, Asgr2, Atp5mc1, Atp5mc2, Atp5mc3, Atp6v0b, Avpr1a, Baat, Bckdhb, Bkgd, Bsg, C1qa, C9, Ca3, Carhsp1, Ccdc126, Ccl6, Cd74, Cdh1, Cdip1, Cdo1,
Cela1, Cideb, Clpx, Cmpk1, Col4a1, Comt, Copa, Cops9, Copz1, Cpb2, Cpn1, Creld2, Crem, Crym, Csad, Csrp1, Ctdsp1, Cth, Ctsc, Cxcl12, Cyb5a, Cyp1a2, Cyp2c11, Cyp2c22, Cyp2f4,
Cyp3a18, Cyp4f6, Cyp51, Dab2ip, Ddc, Depp1, Dexi, Dhrs3, Dhtkd1, Dio1, Dnase1l3, Dus1l, Dusp11, Dynlt3, Echdc1, Echdc2, Echs1, Emc10, Enpep, Erp29, Ethe1, Fabp1, Fabp7, Fads1, Fasn,
Fbxo9, Fcna, G0s2, G6pc1, Gabarap, Gamt, Gbe1, Gckr, Gdi2, Gk, Gldc, Gnmt, Gnpnat1, Grhpr, Gucy1b2, H1f0, Hacd2, Hacl1, Hao2, Helz2, Hmgn1, HSD3B, Hspa5, Htra1, Id3,
Idi1, Igfbp3, Insig2, Isca2, Isyna1, Itih3, Itih4, Itm2c, Ivd, Khk, Pnp, Kynu, Lamp1, Ldha, Ldhal1, Lhpp, Lias, Lipc, LOC100910973, LOC120101643, LOC685548, Lrp1, Macroh2a1, Mal2, Manf,
Maob, Map2k5, Mcee, Mgat4b, Mgst1, Mpc1, Mpst, Mrfap1, Mrps24, Msmo1, Msrb1, Mst1, Mvd, Mvk, Naxe, Ndufa10l1, Ndufb11, Ndufb8, Nfe2l2, Nipsnap1, Nipsnap3a, Nit2, Nme3, Nnt, Notch2,
Npc2, Nr1h4, Nrep, Nsdhl, Nt5e, Nudt16l1, Oaf, Osgin1, Otc, P4hb, Pah, Pccb, Pdia3, Pdia4, Pdia5, Pemt, Pfkfb1, Pgk1, Pigr, Pkig, Pklr, Plg, Pmvk, Pnrc1, Pon1,
Pon2, Ppa1, Ppp1r3c, Prkd3, Prodh2, Prph, Psmb9, Psmg1, Pttg1ip, Rab29, Rab38, Rack1, Rarres2, Rcbtb2, Rdh11, Reln, Retsat, RGD1561181, RGD1565157, Rida, Rmnd5a, Rnls, Rpl10, Rpl18, Rpl23,
Rpl39, Rpl6, Rps15, Rps19, RT1-Da, Samm50, Sc5d, Scp2, Sdf2l1, Sdf4, Sdhb, Sec11c, Selenoi, Selenow, Serp1, Serpina3c, Serpina3m, Serpind1, Serping1, Skap2, Slc16a1, Slc19a2, Slc25a30, Slc39a8, Slc66a2,
Slco2b1, Smim14, Smpd1, Snw1, Snx24, Sod1, Sod2, Sparc, Spcs3, Spp2, Srd5a1, Srsf5, Ssr2, St3gal6, Stac3, Stat2, Stmn1, Stt3b, SULT1C1, Sumo3, Swi5, Thap3, Tmbim6, Tmed2, Tmed7,
Tmem176a, Tmem205, Tmem50a, Tmem53, Tnfrsf9, Tpt1, Tram1, Trappc1, Tsc22d1, Tst, Tubb4b, Txnip, Tyrobp, Ube2l6, Ubl4a, Urah, Uso1, Vegfa, Vkorc1, Vtn, Yipf1, Ypel3, Zfand6, Zfp36l1, Znrf1

Gene list: Sulfathiazole-2629 mg/kg in Water-Rat-Liver-3d
